Gene list: LJP006 SKBR3 24H-AZD-8055-0.12
Species: Homo sapiens
Database: Enrichr library LINCS L1000 Chem Pert
Set type: genes differentially expressed after treatment with a drug or compound
Resource: https://clue.io/

Up-regulated or higher (73):
- ABCG1 (ATP binding cassette subfamily G member 1)
- ATP9A (ATPase phospholipid transporting 9A)
- BASP1 (brain abundant membrane attached signal protein 1)
- BNIP3L (BCL2 interacting protein 3 like)
- C2CD2 (C2 calcium dependent domain containing 2)
- CD55 (CD55 molecule (Cromer blood group))
- CDH11 (cadherin 11)
- CDKN1C (cyclin dependent kinase inhibitor 1C)
- CEACAM5 (CEA cell adhesion molecule 5)
- CEACAM6 (CEA cell adhesion molecule 6)
- CLDN10 (claudin 10)
- CLDN3 (claudin 3)
- CYBRD1 (cytochrome b reductase 1)
- CYTH1 (cytohesin 1)
- DAPK1 (death associated protein kinase 1)
- DLK1 (delta like non-canonical Notch ligand 1)
- DNAJC12 (DnaJ heat shock protein family (Hsp40) member C12)
- EIF3D (eukaryotic translation initiation factor 3 subunit D)
- EIF4B (eukaryotic translation initiation factor 4B)
- F13A1 (coagulation factor XIII A chain)
- FAS (Fas cell surface death receptor)
- FOXO3 (forkhead box O3)
- FST (follistatin)
- FXYD3 (FXYD domain containing ion transport regulator 3)
- GALNT7 (polypeptide N-acetylgalactosaminyltransferase 7)
- GDF15 (growth differentiation factor 15)
- GLUL (glutamate-ammonia ligase)
- GPRC5A (G protein-coupled receptor class C group 5 member A)
- H1-0 (H1.0 linker histone)
- HBP1 (HMG-box transcription factor 1)
- HES1 (hes family bHLH transcription factor 1)
- IFITM1 (interferon induced transmembrane protein 1)
- IFITM2 (interferon induced transmembrane protein 2)
- IGBP1 (immunoglobulin binding protein 1)
- IQGAP1 (IQ motif containing GTPase activating protein 1)
- IRS2 (insulin receptor substrate 2)
- JADE2 (jade family PHD finger 2)
- JUND (JunD proto-oncogene, AP-1 transcription factor subunit)
- KLHL24 (kelch like family member 24)
- LXN (latexin)
- MBNL2 (muscleblind like splicing regulator 2)
- MLPH (melanophilin)
- MTSS1 (MTSS I-BAR domain containing 1)
- MUC5B (mucin 5B, oligomeric mucus/gel-forming)
- MVP (major vault protein)
- MXI1 (MAX interactor 1, dimerization protein)
- NFATC3 (nuclear factor of activated T cells 3)
- NR4A2 (nuclear receptor subfamily 4 group A member 2)
- PAPSS2 (3'-phosphoadenosine 5'-phosphosulfate synthase 2)
- PGGHG (protein-glucosylgalactosylhydroxylysine glucosidase)
- PNMA2 (PNMA family member 2)
- PNPLA2 (patatin like domain 2, triacylglycerol lipase)
- POLR1D (RNA polymerase I and III subunit D)
- PXDN (peroxidasin)
- RBPMS (RNA binding protein, mRNA processing factor)
- RGS10 (regulator of G protein signaling 10)
- RND3 (Rho family GTPase 3)
- RPL36 (ribosomal protein L36)
- SCARB2 (scavenger receptor class B member 2)
- SECISBP2L (SECIS binding protein 2 like)
- SLC38A2 (solute carrier family 38 member 2)
- SMAD3 (SMAD family member 3)
- SOAT1 (sterol O-acyltransferase 1)
- SORBS3 (sorbin and SH3 domain containing 3)
- SPDEF (SAM pointed domain containing ETS transcription factor)
- STAR (steroidogenic acute regulatory protein)
- TCF7L2 (transcription factor 7 like 2)
- TM4SF1 (transmembrane 4 L six family member 1)
- TMC5 (transmembrane channel like 5)
- TUBA1A (tubulin alpha 1a)
- WDTC1 (WD and tetratricopeptide repeats 1)
- XIST (X inactive specific transcript)
- ZNF274 (zinc finger protein 274)

Down-regulated or lower (76):
LYZ, CDKN3, SLPI, IFRD2, BBOX1, KRT14, GGH, HSPB8, SORBS1, GPM6B, MAFB, CDK1, SERPINA1, DCN, PLK1, CA2, LTF, PLN, EZH2, HSPA1A, MELK, AGT, RRM2, SDF2L1, AK4,
ACTG2, HSPA14, AMD1, UBE2S, SCD, POP5, PARP2, SRPRB, PHGDH, PODXL, KANK1, TUBG1, CXCL9, TMEM47, ADGRG2, AURKA, LIMCH1, ICMT, NEK2, CCNA2, LUM, ATP6V0E2, STMN1, MGP, FABP7,
MALT1, TDO2, POSTN, PPIC, MYBL2, PBK, MYCBP, CYCS, KRT5, FBLN1, ZWINT, MATN2, S100A7, RTN1, FRZB, BIRC5, KPNA2, AQP1, PDZK1, SUB1, IDH3A, P2RY14, AKR1B10, SLC7A5, PTGDS,
HIGD1A
